Organism: Homo sapiens
Source: BioGRID ORCS
Library: Brunello (human) (CRISPRn, knockout, Cas9)
Format: Pool, positive selection
Genes scored: 19114
Analysis: MaGeCK
Hit criterion: Score.1 (MAGeCK pos score) > 0.0 AND Score.2 (MAGeCK pos score) > 0.0 AND Score.3 (FDR) < 0.15
Study: Zhu Y (2021), PMID 33574281

Hits (34):
- ACE2 (angiotensin converting enzyme 2): MAGeCK pos score 1
- COMMD3 (COMM domain containing 3): MAGeCK pos score 2
- WASHC5 (WASH complex subunit 5): MAGeCK pos score 3
- VPS35L (VPS35 endosomal protein sorting factor like): MAGeCK pos score 4
- RAB7A (RAB7A, member RAS oncogene family): MAGeCK pos score 5
- CCDC93 (CCC complex scaffolding subunit CCDC93): MAGeCK pos score 6
- CCDC22 (CCC complex scaffolding subunit CCDC22): MAGeCK pos score 7
- COMMD2 (COMM domain containing 2): MAGeCK pos score 8
- WASHC4 (WASH complex subunit 4): MAGeCK pos score 9
- CTSL (cathepsin L): MAGeCK pos score 10
- VPS29 (VPS29 retromer complex component): MAGeCK pos score 11
- COMMD8 (COMM domain containing 8): MAGeCK pos score 12
- NPC1 (NPC intracellular cholesterol transporter 1): MAGeCK pos score 13
- WDR81 (WD repeat domain 81): MAGeCK pos score 14
- ARPC4 (actin related protein 2/3 complex subunit 4): MAGeCK pos score 15
- ASCC3 (activating signal cointegrator 1 complex subunit 3): MAGeCK pos score 16
- COMMD7 (COMM domain containing 7): MAGeCK pos score 17
- VPS35 (VPS35 retromer complex component): MAGeCK pos score 18
- ACTR3 (actin related protein 3): MAGeCK pos score 19
- COMMD3-BMI1 (COMMD3-BMI1 readthrough): MAGeCK pos score 20
- TFE3 (transcription factor binding to IGHM enhancer 3): MAGeCK pos score 21
- COMMD4 (COMM domain containing 4): MAGeCK pos score 22
- CCZ1B (CCZ1B vacuolar protein trafficking and biogenesis associated): MAGeCK pos score 23
- ARPC3 (actin related protein 2/3 complex subunit 3): MAGeCK pos score 24
- NPC2 (NPC intracellular cholesterol transporter 2): MAGeCK pos score 25
- RMC1 (regulator of MON1-CCZ1): MAGeCK pos score 26
- CCZ1 (CCZ1 vacuolar protein trafficking and biogenesis associated): MAGeCK pos score 27
- ACTR2 (actin related protein 2): MAGeCK pos score 28
- COMMD10 (COMM domain containing 10): MAGeCK pos score 29
- GOLGA6L2 (golgin A6 family like 2): MAGeCK pos score 30
- COMMD5 (COMM domain containing 5): MAGeCK pos score 31
- ATP8B1 (ATPase phospholipid transporting 8B1): MAGeCK pos score 32
- SHOX2 (SHOX homeobox 2): MAGeCK pos score 33
- WASHC3 (WASH complex subunit 3): MAGeCK pos score 34

Screen: Increased resistance to virus in A549-ACE2, Virus: SARS-CoV-2 Sdel (deletion in S1/S2 site of spike protein) 3.0 MOI
A CRISPR screen was performed in A549 cells expressing the ACE2 receptor. The cell survival-based screen was carried out using the SARS-CoV-2 Sdel virus with a deletion in the S1/S2 site of the spike protein in order to identify genes that regulate endosomal entry or surface expression of the ACE2 receptor.
Cells: A549-ACE2 (Lung Cancer Cell Line)
Setup: Virus Exposure, 7 Days, Virus: SARS-CoV-2 Sdel (deletion in S1/S2 site of spike protein) 3.0 MOI
Phenotype: response to virus
